Organism: Homo sapiens
Source: Enrichr library LINCS L1000 Chem Pert Consensus Sigs
Set type: genes differentially expressed after treatment with a drug or compound
Resource: https://maayanlab.cloud/sigcom-lincs/#/Download

Up-regulated or higher (248):
GULP1, C2CD5, GCH1, DLGAP5, ASPN, NAP1L3, CCL5, CHGA, DENND2D, KLF4, GZMK, BHLHE41, DNASE2, MPZL2, SLC1A3, ZFP36L2, TFAP2C, PRPF4, TSPAN13, SCGB2A1, SERPINF1, PLA2G7, HSPB8, PTN, MED17,
FXYD6, OSR2, TRIB2, PTGER4, NID2, LAPTM4B, NCOA2, ARMCX1, QRSL1, OAS3, DCN, PCNA, GBP1, TRIM22, C2, TMX4, RUNX3, RGS16, IDO1, AHR, GREB1, KAZN, MB, DEPTOR, HERC5,
CCNB2, CALML5, RIMS3, NCAM1, ADAMTS5, KLK8, RFC3, STK17A, PFDN4, TMPO, ABLIM1, NEFH, PARP2, KCNN2, PTPRN2, CENPU, TJP2, FASTKD5, RAPGEF5, PRF1, MMP1, AMMECR1, FOXN3, COL21A1, ADAMDEC1,
OAS1, STX1A, HOXB2, PUM3, IL15RA, TNFSF10, SMPDL3A, MEIS1, CD8A, DEPP1, NKG7, PUF60, HMGB2, OLFML2A, CCNE2, CRABP1, REXO2, MICU2, DDX24, HNMT, RPA2, TSPAN8, PSMD6, HLA-DPA1, PLAGL1,
PIR, LBH, TEAD4, LMO2, MUC16, GZMB, KRT23, HSPA8, PACSIN3, RARRES1, GATA2, PRC1, GOLGA4, PTGER3, APOC1, FEN1, CCL4, VCAM1, IQSEC1, NEFM, TMC5, RNF138, CCN3, AIM2, PLEKHF2,
ANXA2, GZMA, CYCS, EGFL6, ALDH1A1, REEP1, ROBO1, POU2AF1, SUV39H1, LAMP5, ISG20, TCTA, GABRP, RNASE1, MCM6, ELP1, TMEM126B, PPP1CC, ADGRL2, CCL8, IFI16, IL20RA, SMC2, ANOS1, CDK19,
SUPV3L1, ADH1B, LY96, SLC6A14, NUP107, BMP4, CYP4B1, CSF2RB, CCNB1IP1, VLDLR, CYP1B1, PDGFRL, PLAAT3, CCR2, PDLIM3, INSM1, P2RX5, MCM4, HSPA6, MSMB, GZMH, HBD, SUN1, SSPN, SPRY1,
GNLY, GALC, SMARCA2, LHFPL6, LCK, ECM2, G3BP1, TRAPPC12, MYBL1, EMC2, TMEM70, CPM, WASHC4, SFRP4, GINS1, RAB21, NUPR1, CDC25B, NID1, TMEM255A, RUNX1T1, TNFRSF21, CX3CR1, MELK, CCNB1,
RET, SKP2, CLU, CD38, KANK1, HLTF, HERC6, NOAZFP, TNNC1, FAM3C, DLK1, CDC42EP4, PTCH1, KCNK3, DPP4, MDK, TSPYL5, CHGB, GAL, GCNT1, GRK5, PROM1, COG7, KRT8, CDC20,
RTN1, NBL1, CP, EPYC, SORL1, ENPP2, GIMAP6, GAS1, NMNAT2, PLAAT4, DKK2, NMI, DHDDS, JCHAIN, PLXNC1, PELO, VRK1, ADAMTS1, RNF6, PBK, FNBP1, NCK1, FIS1

Down-regulated or lower (246):
AAMDC, ABAT, ABCC3, ABHD18, ABHD2, ACAT2, ACSL3, ACSM3, AGRN, ALCAM, ALDOA, ALOX5, AOC1, APBB2, APOLD1, AQP1, AQP3, AREG, ATP2A3, ATP2B1, ATP5PD, ATP6V1F, ATP8B1, AXL, AZU1,
BCAR3, BCL3, BPI, BSG, BZW1, CA12, CABIN1, CALR, CAPNS1, CCDC88A, CCR7, CD59, CD9, CDA, CDH2, CES2, CES3, CFD, CHMP4A, CHPT1, CIB1, CIT, CSRP1, CST3, CTSG,
CTSZ, CXCL14, CXCL8, CYP1A2, CYP3A5, CYP4F3, CYTL1, DAD1, DHRS2, DHX40, DIP2A, DLD, DNMBP, DOK5, DSP, ECM1, EIF5, EIF5A, ELL2, EMP3, ERBB4, ETFB, F2R, F2RL1, FABP4,
FABP5, FBN2, FBXO11, FGFR3, FLNA, FLNB, FLOT2, FLRT3, FN1, FOXF1, FPGS, FST, FSTL1, G0S2, G6PD, GABRA2, GALNS, GDF15, GNAI1, GNG5, GP1BB, GPM6A, GPX4, GRN, GUK1,
HILPDA, HMG20B, HMGA1, HMGCS2, HMOX1, HNRNPL, HPCAL1, HSD17B11, HSPG2, HTRA1, ICAM1, IFNAR2, IL6ST, INHBA, ITGA3, ITGA6, KCNJ15, KRT18, KRT20, LAMB1, LGALS1, LMO3, LPL, LSP1, LYPD1,
MAGEA1, MAGEA12, MAGEA3, MAGEA6, MAMLD1, MAOA, MAST4, MCCC2, MED1, MFSD12, MGST3, MMD, MPO, MSRB1, MT1E, MT1F, MT1G, MT1H, MT1HL1, MT1M, MT1X, MT2A, MYH9, NDRG1, NFAT5,
NFATC3, NIP7, NME4, NOTCH2NLA, NPEPL1, NPIPB3, NPTX1, NQO1, NRP1, NSD2, NTS, OPHN1, PAK1, PCK1, PDZK1, PGGHG, PHLDA1, PIEZO1, PKM, PLAT, PLEKHB1, PPP1R14B, PPP3R1, PRAME, PRR11,
PRR7, PRSS21, PTGS2, PTPRE, PTPRK, PTPRO, PTX3, QSOX1, R3HDM4, RAC2, RASA4, RGCC, RHOB, RNF128, RPS4Y1, RPS6KA3, RTN4, RUBCNL, RUFY2, SATB2, SCD5, SCNN1A, SCRG1, SCUBE2, SDC4,
SERPINA1, SGK1, SH3BGRL3, SLC16A6, SLC1A1, SLC25A37, SLC27A2, SLC38A1, SLC75A1, SMAD3, STAB1, STK32B, STUB1, TACSTD2, TAGLN2, TBC1D1, TCF7, TECR, TESC, TFF3, TFPI, TGFB1, TIMP3, TKTL1, TNFAIP8,
TNFRSF10B, TOX3, TP53, TPM4, TPP1, TREM1, TRIM38, TUBA1A, UGT2B28, VWF, WDTC1, WIF1, WSB1, ZBTB20, ZNF160, ZNF395, ZNF586, ZNF587, ZNF652, ZNF721, ZYX

Gene list: TC-2559
